Organism: Homo sapiens
Source: Harmonizome dataset LINCS L1000 CMAP Signatures of Differentially Expressed Genes for Small Molecules
Set type: small molecule perturbation
Association: gene-small molecule associations by differential expression of gene following small molecule perturbation
Measurement: gene expression by L1000 assay

Increased expression (113):
- GSTA4 (glutathione S-transferase alpha 4)
- CHST1 (carbohydrate sulfotransferase 1)
- CACNA2D2 (calcium voltage-gated channel auxiliary subunit alpha2delta 2)
- TDRD7 (tudor domain containing 7)
- SLC25A4 (solute carrier family 25 member 4)
- COX7A1 (cytochrome c oxidase subunit 7A1)
- C14orf132 (chromosome 14 open reading frame 132)
- F8 (coagulation factor VIII)
- H2BC6 (H2B clustered histone 6)
- H2AC6 (H2A clustered histone 6)
- MTSS1 (MTSS I-BAR domain containing 1)
- 1060P11.3
- COL13A1 (collagen type XIII alpha 1 chain)
- DUSP14 (dual specificity phosphatase 14)
- KIF2C (kinesin family member 2C)
- MT1E (metallothionein 1E)
- TAC1 (tachykinin precursor 1)
- CREG1 (cellular repressor of E1A stimulated genes 1)
- ADGRL2 (adhesion G protein-coupled receptor L2)
- TM7SF2 (transmembrane 7 superfamily member 2)
- CCL20 (C-C motif chemokine ligand 20)
- WASHC4 (WASH complex subunit 4)
- GLCE (glucuronic acid epimerase)
- MAP1A (microtubule associated protein 1A)
- NPTX2 (neuronal pentraxin 2)
- SEL1L (SEL1L adaptor subunit of SYVN1 ubiquitin ligase)
- SESN1 (sestrin 1)
- TMEM14A (transmembrane protein 14A)
- C11orf71 (chromosome 11 open reading frame 71)
- CD36 (CD36 molecule (CD36 blood group))
- SELENOP (selenoprotein P)
- H4C8 (H4 clustered histone 8)
- EFNB2 (ephrin B2)
- HMGCR (3-hydroxy-3-methylglutaryl-CoA reductase)
- COX17 (cytochrome c oxidase copper chaperone COX17)
- GOLGA8H (golgin A8 family member H)
- MT1H (metallothionein 1H)
- CDH11 (cadherin 11)
- EGR1 (early growth response 1)
- ORM1 (orosomucoid 1)
- TLK2 (tousled like kinase 2)
- CALM1 (calmodulin 1)
- ROBO1 (roundabout guidance receptor 1)
- LYZ (lysozyme)
- GAGE3
- STXBP1 (syntaxin binding protein 1)
- FYN (FYN proto-oncogene, Src family tyrosine kinase)
- PRAF2 (PRA1 domain family member 2)
- FGG (fibrinogen gamma chain)
- WASF3 (WASP family member 3)
- SCAND1 (SCAN domain containing 1)
- DSC3 (desmocollin 3)
- H2BC5 (H2B clustered histone 5)
- ALB (albumin)
- H3C10 (H3 clustered histone 10)
- KRT14 (keratin 14)
- PBX3 (PBX homeobox 3)
- SLC6A8 (solute carrier family 6 member 8)
- KDM6A (lysine demethylase 6A)
- NTS (neurotensin)
- PEG3 (paternally expressed 3)
- SNX11 (sorting nexin 11)
- ASNS (asparagine synthetase (glutamine-hydrolyzing))
- MYCBP2 (MYC binding protein 2)
- MT1X (metallothionein 1X)
- PDGFA (platelet derived growth factor subunit A)
- H2BC12 (H2B clustered histone 12)
- DDC (dopa decarboxylase)
- TKTL1 (transketolase like 1)
- ZW10 (zw10 kinetochore protein)
- H2BC12L (H2B clustered histone 12 like)
- CPB1 (carboxypeptidase B1)
- PSAT1 (phosphoserine aminotransferase 1)
- CLDN10 (claudin 10)
- H1-2 (H1.2 linker histone, cluster member)
- CSTB (cystatin B)
- NMU (neuromedin U)
- TIAM1 (TIAM Rac1 associated GEF 1)
- ITPRID2 (ITPR interacting domain containing 2)
- H2BC4 (H2B clustered histone 4)
- H2BC7 (H2B clustered histone 7)
- MAPKAPK2 (MAPK activated protein kinase 2)
- FDXR (ferredoxin reductase)
- BIK (BCL2 interacting killer)
- CHI3L1 (chitinase 3 like 1)
- CPE (carboxypeptidase E)
- UGT2B17 (UDP glucuronosyltransferase family 2 member B17)
- MYO6 (myosin VI)
- NCAM1 (neural cell adhesion molecule 1)
- H2BC21 (H2B clustered histone 21)
- EPB41L4B (erythrocyte membrane protein band 4.1 like 4B)
- PCSK1 (proprotein convertase subtilisin/kexin type 1)
- ODC1 (ornithine decarboxylase 1)
- AGT (angiotensinogen)
- CTSB (cathepsin B)
- MAPRE2 (microtubule associated protein RP/EB family member 2)
- DSP (desmoplakin)
- H2BC9 (H2B clustered histone 9)
- MYO1B (myosin IB)
- PDZD2 (PDZ domain containing 2)
- SC5D (sterol-C5-desaturase)
- BEX1 (brain expressed X-linked 1)
- GALC (galactosylceramidase)
- GPM6B (glycoprotein M6B)
- FZD7 (frizzled class receptor 7)
- SRGN (serglycin)
- SERPINI1 (serpin family I member 1)
- ARMCX2 (armadillo repeat containing X-linked 2)
- PRAME (PRAME nuclear receptor transcriptional regulator)
- ITGA6 (integrin subunit alpha 6)
- FGB (fibrinogen beta chain)
- CHGB (chromogranin B)
- C4BPA (complement component 4 binding protein alpha)

Decreased expression (96):
PSCA, TSPAN31, TRIP6, PIP, HSPB1, NT5E, TSKU, SLC16A3, VCAN, F3, ATF1, LGALS3BP, S100P, PRKCD, CDC45, PYCR1, PRNP, GBP1, IFRD2, MSH6, KRT7, BACE2, FXYD5, FCER1A, RGCC,
PSMB8, HOPX, SH3BP4, CCN1, DHRS3, RAB25, TPM1, SOX4, ATP2A2, SCRN1, EFEMP1, LPAR1, APOD, IGFBP5, HS3ST1, CDC25A, ITM2A, TIMM9, DUSP3, TSC22D3, PLPP2, CDK4, ABLIM1, FBLN1, COL4A1,
GPX3, HPRT1, TLCD3A, SLC27A2, SPARC, AKR1B1, NFIB, NME4, ACSL5, MYOF, FHL1, DRAM1, PCLAF, TFPI2, RAI14, ANXA1, OAS3, COL4A2, PLAAT4, SERPINH1, TNS3, RBPMS, NRIP1, LY6E, HOXA5,
HPGD, RCN1, EGFR, IGFBP7, SRC, TLE2, RPL31, FOSL1, CCL18, AMIGO2, MET, LPGAT1, SORBS3, IRS1, EIF5A, KRT18, TSPAN4, VGLL1, MAL, MAPK13, EEF1AKMT3

Gene list: BRD-K64890080_BI-2536_BT20_24_h_3.33_um
